# ARHGEF1 (DataSet_03_012)

Organism: Homo sapiens
Source: KnockTF
Method: differential expression after knockdown or knockout of a transcription factor or cofactor; direction is not given

Most changed genes, in the source's order (500):
AGR3 RAI14 MLLT11 NCKAP5 ASCL1 CLIC3 SCIN GCLM PRSS16 CRISPLD1 CA11 NELL2 TFF3 SECISBP2L GABBR2 GHR SETBP1 TOX2 EPDR1 NDP ANKRD36B MEGF9 DSCR8 NUDT13 PKP1
ZNF616 PLEKHH1 RAMP3 BBS7 MAP3K12 PROCR TGFB1I1 IFI27 SGPP2 SERPINA3 PRDM12 FZD7 NAP1L2 FRMD3 PPTC7 SCUBE2 CCNYL1 GPR137C ANKRD36 SHISA2 P2RX5 HPDL MATR3 B4GALT5 CHUK
LIMA1 IFI6 S100A2 FOXI1 P2RY6 FHL1 PROS1 RLF RBM12B HSD17B11 C4orf46 CCDC3 PAK6 CALCR NFKBIZ TFF1 TUBB2A NME6 BST2 SLC2A6 KLHL13 HAPLN1 CFL2 APOD STK39
TRIM16 CC2D2B PCDHB16 MMP16 MAP4K3 RRAGB IGDCC4 TMEM268 TMEM87B SERTAD2 PKD2 SMURF2 REEP1 HAND1 CPLX1 ALOX15 BACE2 OTUD6B CNOT12 MATN3 H2AC14 CCDC142 SOX9 OR7A10 GBP3
GDAP1 IFIT2 P2RY4 ZNF738 FAM151A LBR PDP2 SULF1 PRPS2 PRKX PCDHB14 PLEKHA1 CNR2 PM20D2 CDH18 FAR1 PUDP SLC20A1 WASF3 CCDC83 SRFBP1 EIF5A2 BAZ1A LCORL FKBP1B
SPAG1 NUP58 DPYSL2 ARMCX2 RBM41 RNFT1 CORO2A FRK IGLON5 H3C2 ADAT1 ZNF468 BCAR4 PANK3 ZNF571 WIPI1 FABP5 ELOVL3 SLC68A1 ZNF805 C1orf216 VAT1L FBXO17 SYNC BHMT
SAMD9 ABHD15 FRAT1 WNT2B ATP1B1 ZIC2 MISO1 ARL13B SPEN MAP7D1 SHPRH RBMS1 ABCB10 PRRG1 PPM1E DYRK2 PRTFDC1 FLVCR1 KIAA1586 AR ACSL1 STXBP1 MAN1A1 DNM1 ANP32E
VLDLR RFX7 SACS OSBPL2 KLK11 LRP8 COL3A1 ZNF791 CAMK1D IFI44 HAVCR1 METTL2B LAMB1 GPR158 MUCL1 MOCS2 ZNF30 PEX12 MAP3K5 SHISA9 ST3GAL5 CDC6 NPHP3 CARM1 KIF16B
CPA6 DGKK PLPP1 PPP1R15B ATP6V0A4 TEAD3 FOXD1 TTC7B KBTBD6 ALDH2 ATP6V1G2 SYT17 KLHL15 CBLL1 ANXA3 GSTA3 NBEA PIGW RPS11 USP37 SCNN1D SLC25A43 SKIC3 EML1 QSER1
SOCS6 RAB11FIP2 PANK1 EXOC3L2 H3C8 SLC16A2 GJB1 ZNF280C CLASP1 VANGL2 MATCAP2 MIR34A FAM178B STAT4 KIF3A YPEL3 PPRC1 SLC7A6 PALM3 SMAD7 VIT GPR87 GFPT1 EMB ASRGL1
H4C5 YTHDF3 CA14 COL21A1 ELOVL2 C12orf75 S100P SH3BGRL2 FSCN1 ZNF623 CLDND2 SYBU ADAM10 CD33 STS STAC USP51 S1PR3 DNAJC17 CELP RAB39B NPNT HPS3 RNF166 SLC43A3
RPS6KA3 AQP9 SASH1 PIK3R1 RNF38 PUS7 ERCC4 SLC47A2 APPL1 G3BP2 C1orf174 RASA2 SLC17A5 LDHAL6A ZNF689 EDAR LIN7A OAS2 ERC2 SYTL2 PIK3R6 NALF2 ZHX1 HAPLN4 BTBD3
ARHGEF4 FAM110C POP1 NPY5R ARMCX3 BMPR2 MAP2 SLC41A1 GNGT2 PCYOX1 AGR2 CDR2L POLR1G BTNL8 ABT1 CGN WRN ANKRD17 SLC35A3 SPATA31G1 HARS2 ARHGAP18 ARPC4 NDRG3 HDX
TREML2 PGM1 FAIM AGL TRIM59 LUZP4 AKIRIN1 MRPL54 GJA8 HAAO KCTD20 DCAF17 POM121L8P ZNF260 H1-2 UCMA SYT1 A4GNT H1-6 TMOD2 INTS6L HOXC12 C20orf203 TMEM65 MORC4
CYP4F11 RPS6KC1 SERP1 OSTM1 UBQLN2 MANSC1 KRT6A CMPK2 H1-1 KRTAP4-5 ZNF430 SRGAP1 PRKAR2B GNPDA2 ZNF367 DUSP5 OR7C2 LOC402160 MCOLN2 SPIN4 CRYBB2 TNNI1 ITM2A OR8D2 NLRP6
LAMC1 DCAF10 LNPK TMEM59L RIT1 CRTAP SLC6A14 FAM170A CTSD TCIRG1 CHAC2 PPP1R13L LYG1 KRTAP4-12 S100A7 TRPC2 ZNF45 VANGL1 ZNF12 SMAD1 PON2 MFHAS1 PRKAG1 PAM ZNF785
KCNJ3 DRAM1 RGS9BP GMFB DHX58 ZCCHC9 HCP5 CIMAP1D KBTBD11 LRRC25 PGK1 ATP7B TOP1 ARAP3 DEGS1 ZNF514 LOC644656 LPGAT1 COCH ZNF480 TSIX SERHL2 AIRIM NAA16 UNC13A
P3H4 TAF1D MIA HTR3B GEMIN5 MICB WASF1 FXYD3 TAF1A STEAP3 LMO2 SOCS4 LRIT1 DLST NAA35 EAF1 TNFRSF13C REEP3 SLC25A32 LHX1 ZNF271P DNAJA4 ZNF711 FNIP2 IL10RA
PHTF1 OXTR H2AC8 SLC46A2 BTBD7 CLDN17 PPP1R14C TLCD3A NUBPL CKM SOX2 NKRF H2BC11 GCNT3 AMD1 CHODL VPS4B GRM6 MAPK13 CRLF3 GPA33 KCNH8 LIM2 PGM3 ODAD1
EDEM1 DNAJB6 RUFY3 LRFN1 SST ZNF526 CRKL MANEAL IGSF9 TET1 KMO RIC3 GGT1 ZNF750 GPR3 GUK1 ABCG8 ISL1 FAM153A CUBN PPM1M MYLIP SPP2 NRN1 PPIL4
